BRD-K25340465_OSI-930_A375_24_h_10_um
Homo sapiens, Harmonizome dataset LINCS L1000 CMAP Signatures of Differentially Expressed Genes for Small Molecules

Set type: small molecule perturbation
Association: gene-small molecule associations by differential expression of gene following small molecule perturbation
Measurement: gene expression by L1000 assay

Increased expression (69):
- CFD (complement factor D)
- ATF4 (activating transcription factor 4)
- KIAA0753 (KIAA0753)
- GPX3 (glutathione peroxidase 3)
- H2BC21 (H2B clustered histone 21)
- H1-0 (H1.0 linker histone)
- TRIM2 (tripartite motif containing 2)
- ASNS (asparagine synthetase (glutamine-hydrolyzing))
- MTHFD2 (methylenetetrahydrofolate dehydrogenase (NADP+ dependent) 2, methenyltetrahydrofolate cyclohydrolase)
- MDK (midkine)
- C14orf132 (chromosome 14 open reading frame 132)
- WNK1 (WNK lysine deficient protein kinase 1)
- PHGDH (phosphoglycerate dehydrogenase)
- CCND2 (cyclin D2)
- TST (thiosulfate sulfurtransferase)
- ARHGEF2 (Rho/Rac guanine nucleotide exchange factor 2)
- CPD (carboxypeptidase D)
- EPRS1 (glutamyl-prolyl-tRNA synthetase 1)
- ACBD3 (acyl-CoA binding domain containing 3)
- PYCR1 (pyrroline-5-carboxylate reductase 1)
- DDX10 (DEAD-box helicase 10)
- GARS1 (glycyl-tRNA synthetase 1)
- NUPR1 (nuclear protein 1, transcriptional regulator)
- JCHAIN (joining chain of multimeric IgA and IgM)
- IGL (immunoglobulin lambda locus)
- XBP1 (X-box binding protein 1)
- NIBAN1 (niban apoptosis regulator 1)
- DDIT4 (DNA damage inducible transcript 4)
- AARS1 (alanyl-tRNA synthetase 1)
- ECM1 (extracellular matrix protein 1)
- SLC7A1 (solute carrier family 7 member 1)
- EGFR (epidermal growth factor receptor)
- SLC2A10 (solute carrier family 2 member 10)
- PPP1R3C (protein phosphatase 1 regulatory subunit 3C)
- TFPI2 (tissue factor pathway inhibitor 2)
- PCK2 (phosphoenolpyruvate carboxykinase 2, mitochondrial)
- PTN (pleiotrophin)
- PTPRD (protein tyrosine phosphatase receptor type D)
- IGFBP6 (insulin like growth factor binding protein 6)
- PLEKHA5 (pleckstrin homology domain containing A5)
- RAC2 (Rac family small GTPase 2)
- TNFAIP2 (TNF alpha induced protein 2)
- ASS1 (argininosuccinate synthase 1)
- MAN1A1 (mannosidase alpha class 1A member 1)
- SH3YL1 (SH3 and SYLF domain containing 1)
- GDF15 (growth differentiation factor 15)
- SLC38A1 (solute carrier family 38 member 1)
- TCIM (transcriptional and immune response regulator)
- HMOX1 (heme oxygenase 1)
- SHMT2 (serine hydroxymethyltransferase 2)
- CAPG (capping actin protein, gelsolin like)
- PSAT1 (phosphoserine aminotransferase 1)
- CBS (cystathionine beta-synthase)
- SQSTM1 (sequestosome 1)
- TWF2 (twinfilin actin binding protein 2)
- ME2 (malic enzyme 2)
- STAT1 (signal transducer and activator of transcription 1)
- CXCL12 (C-X-C motif chemokine ligand 12)
- ITM2A (integral membrane protein 2A)
- TXNIP (thioredoxin interacting protein)
- CTH (cystathionine gamma-lyase)
- TM9SF3 (transmembrane 9 superfamily member 3)
- EPAS1 (endothelial PAS domain protein 1)
- MAST4 (microtubule associated serine/threonine kinase family member 4)
- KAT6B (lysine acetyltransferase 6B)
- TNNT1 (troponin T1, slow skeletal type)
- PHLDA1 (pleckstrin homology like domain family A member 1)
- JAG1 (jagged canonical Notch ligand 1)
- 1060P11.3

Decreased expression (34):
- ABCG2 (ATP binding cassette subfamily G member 2 (JR blood group))
- ATG3 (autophagy related 3)
- ATP1B3 (ATPase Na+/K+ transporting subunit beta 3)
- ATP6V0E2 (ATPase H+ transporting V0 subunit e2)
- BPHL (biphenyl hydrolase like)
- C3orf52 (chromosome 3 open reading frame 52)
- CCDC86 (coiled-coil domain containing 86)
- CDH2 (cadherin 2)
- CEMIP2 (cell migration inducing hyaluronidase 2)
- CXADR (CXADR cell adhesion molecule)
- DSP (desmoplakin)
- EZR (ezrin)
- F2R (coagulation factor II thrombin receptor)
- FOXJ3 (forkhead box J3)
- GCH1 (GTP cyclohydrolase 1)
- HOXB7 (homeobox B7)
- IDI1 (isopentenyl-diphosphate delta isomerase 1)
- IQGAP1 (IQ motif containing GTPase activating protein 1)
- KRT17 (keratin 17)
- LAMP5 (lysosome associated membrane protein 5)
- MLF1 (myeloid leukemia factor 1)
- NEDD9 (neural precursor cell expressed, developmentally down-regulated 9)
- PDHB (pyruvate dehydrogenase E1 subunit beta)
- PLOD2 (procollagen-lysine,2-oxoglutarate 5-dioxygenase 2)
- S100B (S100 calcium binding protein B)
- SORL1 (sortilin related receptor 1)
- TIMP3 (TIMP metallopeptidase inhibitor 3)
- TMEM14B (transmembrane protein 14B)
- TPM1 (tropomyosin 1)
- TUBB2A (tubulin beta 2A class IIa)
- TUBB2B (tubulin beta 2B class IIb)
- TWF1 (twinfilin actin binding protein 1)
- WDR7 (WD repeat domain 7)
- YWHAB (tyrosine 3-monooxygenase/tryptophan 5-monooxygenase activation protein beta)
